Organism: Homo sapiens
Source: Harmonizome dataset Carcinogenome Chemical Perturbation Carcinogenicity Signatures
Set type: small molecule perturbation
Association: gene-small molecule perturbation associations by differential expression of gene following small molecule perturbation
Measurement: gene expression by L1000 assay

Increased expression (22):
- CSK (C-terminal Src kinase)
- BPHL (biphenyl hydrolase like)
- IKBKE (inhibitor of nuclear factor kappa B kinase subunit epsilon)
- CXCL2 (C-X-C motif chemokine ligand 2)
- ATP11B (ATPase phospholipid transporting 11B (putative))
- MCOLN1 (mucolipin TRP cation channel 1)
- GSTZ1 (glutathione S-transferase zeta 1)
- SPTAN1 (spectrin alpha, non-erythrocytic 1)
- CRTAP (cartilage associated protein)
- GPER1 (G protein-coupled estrogen receptor 1)
- CCL2 (C-C motif chemokine ligand 2)
- MLLT11 (MLLT11 transcription factor 7 cofactor)
- FRS2 (fibroblast growth factor receptor substrate 2)
- NOTCH1 (notch receptor 1)
- GATA2 (GATA binding protein 2)
- PPARG (peroxisome proliferator activated receptor gamma)
- HLA-DMA (major histocompatibility complex, class II, DM alpha)
- SLC35A3 (solute carrier family 35 member A3)
- UBR7 (ubiquitin protein ligase E3 component n-recognin 7)
- MAP7 (microtubule associated protein 7)
- CEBPD (CCAAT enhancer binding protein delta)
- SFTPB (surfactant protein B)

Decreased expression (16):
- MAPK13 (mitogen-activated protein kinase 13)
- PLK1 (polo like kinase 1)
- ST6GALNAC2 (ST6 N-acetylgalactosaminide alpha-2,6-sialyltransferase 2)
- FAIM (Fas apoptotic inhibitory molecule)
- DNM1L (dynamin 1L)
- OXA1L (OXA1L mitochondrial inner membrane insertase)
- SLC7A5 (solute carrier family 7 member 5)
- FGFR4 (fibroblast growth factor receptor 4)
- MAP4K4 (mitogen-activated protein kinase kinase kinase kinase 4)
- TLCD3A (TLC domain containing 3A)
- SNCA (synuclein alpha)
- CCNB2 (cyclin B2)
- DDIT4 (DNA damage inducible transcript 4)
- PDHX (pyruvate dehydrogenase complex component X)
- ERO1A (endoplasmic reticulum oxidoreductase 1 alpha)
- CCNB1 (cyclin B1)

Gene list: CRCGN010_HEPG2_24H:P23
benzoic acid, sodium 2.51 um perturbation at 24 h in HEPG2 (Carcinogenome)
